Set: CRCGN015_MCF10A.TP53.M_24H:H21
Species: Homo sapiens
Database: Harmonizome dataset Carcinogenome Chemical Perturbation Carcinogenicity Signatures
Description: estradiol 11.59 um perturbation at 24 h in MCF10A.TP53.M (Carcinogenome)
Set type: small molecule perturbation
Association: gene-small molecule perturbation associations by differential expression of gene following small molecule perturbation
Measurement: gene expression by L1000 assay

Increased expression (35):
- ZNF586 (zinc finger protein 586)
- MAP7 (microtubule associated protein 7)
- HBA1 (hemoglobin subunit alpha 1)
- HBB (hemoglobin subunit beta)
- DCUN1D4 (defective in cullin neddylation 1 domain containing 4)
- AGR2 (anterior gradient 2, protein disulphide isomerase family member)
- CDK19 (cyclin dependent kinase 19)
- ABCF1 (ATP binding cassette subfamily F member 1)
- MAP3K5 (mitogen-activated protein kinase kinase kinase 5)
- ZNF329 (zinc finger protein 329)
- ZNF134 (zinc finger protein 134)
- PEX7 (peroxisomal biogenesis factor 7)
- COMP (cartilage oligomeric matrix protein)
- CORO1C (coronin 1C)
- RNASE2 (ribonuclease A family member 2)
- CETN3 (centrin 3)
- ZNF551 (zinc finger protein 551)
- TIMM17B (translocase of inner mitochondrial membrane 17B)
- TMEM14A (transmembrane protein 14A)
- THUMPD2 (THUMP domain 2 tRNA and snRNA guanosine methyltransferase)
- LXN (latexin)
- PYCR1 (pyrroline-5-carboxylate reductase 1)
- TTC27 (tetratricopeptide repeat domain 27)
- CAPN1 (calpain 1)
- NFKB1 (nuclear factor kappa B subunit 1)
- SRFBP1 (serum response factor binding protein 1)
- NPR2 (natriuretic peptide receptor 2)
- UBE2N (ubiquitin conjugating enzyme E2 N)
- AK6 (adenylate kinase 6)
- CBFB (core-binding factor subunit beta)
- INTS9 (integrator complex subunit 9)
- SFRP4 (secreted frizzled related protein 4)
- UCHL5 (ubiquitin C-terminal hydrolase L5)
- STT3A (STT3 oligosaccharyltransferase complex catalytic subunit A)
- PITPNB (phosphatidylinositol transfer protein beta)

Decreased expression (49):
TSPAN4, HMG20B, KRT14, DSG2, TRAPPC3, POLR2L, DCK, TCTA, MRPS15, LYPLA1, HIF1A, ACAA1, KDM3A, MFSD12, MAPKAPK3, ATP11B, TKT, SF3A3, RAP2A, CRIM1, GNL2, CLIP3, KRT17, SLC16A7, IGSF3,
RUSC2, PIP5K1C, MT1X, LZTR1, MAP7D1, MSN, MT1G, CHCHD7, IPO13, KCNJ15, AMOTL2, AIRIM, ATP6V1H, WWC2, KCNJ16, PTPRM, ITGAX, MTERF3, KCNK1, PHC2, MYDGF, FEZ2, CHAF1B, ARHGAP29
